Organism: Homo sapiens
Source: Harmonizome dataset Tahoe Therapeutics Tahoe 100M Perturbation Atlas
Set type: drug perturbation
Association: gene-drug perturbation associations by differential expression of gene following drug perturbation
Measurement: gene expression by RNA-seq

Increased expression (100):
- PDE4D (phosphodiesterase 4D)
- EFNA5 (ephrin A5)
- GDA (guanine deaminase)
- CDH11 (cadherin 11)
- ASPH (aspartate beta-hydroxylase)
- RPL37A (ribosomal protein L37a)
- RPS3 (ribosomal protein S3)
- NRCAM (neuronal cell adhesion molecule)
- FNDC3B (fibronectin type III domain containing 3B)
- NALF1 (NALCN channel auxiliary factor 1)
- PCBP3 (poly(rC) binding protein 3)
- PTMA (prothymosin alpha)
- COL5A2 (collagen type V alpha 2 chain)
- RPS2 (ribosomal protein S2)
- RPS8 (ribosomal protein S8)
- RPS12 (ribosomal protein S12)
- PLCB1 (phospholipase C beta 1)
- RPL23 (ribosomal protein L23)
- PDE10A (phosphodiesterase 10A)
- TRIO (trio Rho guanine nucleotide exchange factor)
- RPL35A (ribosomal protein L35a)
- SLC7A2 (solute carrier family 7 member 2)
- GRAMD1B (GRAM domain containing 1B)
- PM20D1 (peptidase M20 domain containing 1)
- TBC1D8 (TBC1 domain family member 8)
- EPB41L3 (erythrocyte membrane protein band 4.1 like 3)
- PDLIM5 (PDZ and LIM domain 5)
- RPL26 (ribosomal protein L26)
- ELL2 (elongation factor for RNA polymerase II 2)
- RPL36 (ribosomal protein L36)
- MT2A (metallothionein 2A)
- TMSB10 (thymosin beta 10)
- AGAP1 (ArfGAP with GTPase domain, ankyrin repeat and PH domain 1)
- RPS19 (ribosomal protein S19)
- PRRC2C (proline rich coiled-coil 2C)
- SEMA3A (semaphorin 3A)
- DOCK4 (dedicator of cytokinesis 4)
- NPAS2 (neuronal PAS domain protein 2)
- ATP2B1 (ATPase plasma membrane Ca2+ transporting 1)
- RPL12 (ribosomal protein L12)
- SMYD3 (SET and MYND domain containing 3)
- AUTS2 (activator of transcription and developmental regulator AUTS2)
- RPL32 (ribosomal protein L32)
- PTPN12 (protein tyrosine phosphatase non-receptor type 12)
- PITPNC1 (phosphatidylinositol transfer protein cytoplasmic 1)
- FLNB (filamin B)
- LIMCH1 (LIM and calponin homology domains 1)
- RPL17-C18orf32 (RPL17-C18orf32 readthrough)
- RPS29 (ribosomal protein S29)
- KMT2C (lysine methyltransferase 2C)
- RPS23 (ribosomal protein S23)
- P3H2 (prolyl 3-hydroxylase 2)
- SLC2A13 (solute carrier family 2 member 13)
- NAMPT (nicotinamide phosphoribosyltransferase)
- RASSF8 (Ras association domain family member 8)
- CD109 (CD109 molecule)
- AKAP13 (A-kinase anchoring protein 13)
- AGFG1 (ArfGAP with FG repeats 1)
- SERPINE2 (serpin family E member 2)
- SMOC1 (SPARC related modular calcium binding 1)
- CTSC (cathepsin C)
- RPS6 (ribosomal protein S6)
- RPL34 (ribosomal protein L34)
- GLIS3 (GLIS family zinc finger 3)
- BMERB1 (bMERB domain containing 1)
- RPS13 (ribosomal protein S13)
- SPOCK1 (SPARC (osteonectin), cwcv and kazal like domains proteoglycan 1)
- DPP10 (dipeptidyl peptidase like 10)
- RPL9 (ribosomal protein L9)
- ATP13A3 (ATPase 13A3)
- WSB1 (WD repeat and SOCS box containing 1)
- CNOT2 (CCR4-NOT transcription complex subunit 2)
- RPL31 (ribosomal protein L31)
- ANP32B (acidic nuclear phosphoprotein 32 family member B)
- NAP1L1 (nucleosome assembly protein 1 like 1)
- RPS27A (ribosomal protein S27a)
- RPL5 (ribosomal protein L5)
- CACNA2D3 (calcium voltage-gated channel auxiliary subunit alpha2delta 3)
- NPM1 (nucleophosmin 1)
- NUFIP2 (nuclear FMR1 interacting protein 2)
- BCAR3 (BCAR3 adaptor protein, NSP family member)
- SPTBN1 (spectrin beta, non-erythrocytic 1)
- HIF1A (hypoxia inducible factor 1 subunit alpha)
- RPL18 (ribosomal protein L18)
- DGKD (diacylglycerol kinase delta)
- AGTPBP1 (ATP/GTP binding carboxypeptidase 1)
- BASP1 (brain abundant membrane attached signal protein 1)
- PSD3 (pleckstrin and Sec7 domain containing 3)
- RPS17 (ribosomal protein S17)
- USP34 (ubiquitin specific peptidase 34)
- COL4A5 (collagen type IV alpha 5 chain)
- SAMD4A (sterile alpha motif domain containing 4A)
- RPS10 (ribosomal protein S10)
- BDNF (brain derived neurotrophic factor)
- TAF15 (TATA-box binding protein associated factor 15)
- FMNL2 (formin like 2)
- ESYT2 (extended synaptotagmin 2)
- DCBLD2 (discoidin, CUB and LCCL domain containing 2)
- PDGFA (platelet derived growth factor subunit A)
- RPS21 (ribosomal protein S21)

Decreased expression (100):
HSP90B1, HSPA5, FN1, VIM, GAPDH, CXCL8, CD55, LDHA, ABL2, UBC, CANX, EEF2, FTH1, HSP90AB1, PDIA3, HSPD1, IFIT3, VDAC1, HILPDA, TPT1, PCBP2, PMAIP1, POLR2A, MDM2, RPLP0,
SOD2, IFIT2, ANXA1, MCL1, ANXA2, RAB7A, WARS1, LOC112694756, EGR1, P4HB, PYGL, CITED2, LMAN1, PHLDA1, SCD, IARS1, ATP5F1B, PKM, PABPC1, PERP, POTEF, ATP1B3, MORF4L2, EZR, STC1,
RTN4, BZW1, SLC25A5, TSC22D2, RPL39, MKLN1, RPS24, SPAG9, RBM3, ARIH1, CCL5, IFIH1, SLC38A2, TFPI2, MAGT1, HNRNPA1, ATF3, ZNF207, CALM1, BSG, S100A6, ANTXR1, PNRC1, TKT, NR4A2,
LOC102724023, ERO1A, RSAD2, TUBA1B, STARD4, TM4SF1, DDX3Y, PTGES3, OASL, STAU1, NABP1, DSTN, ASH1L, ARF1, NUP58, IGFBP3, HSP90AA1, TMBIM6, NUCKS1, S100A10, ASCC3, RPL37, WDR45B, USP15, ZC3HAV1

Gene set: Tadalafil_NCI-H460
Tadalafil perturbation in NCI-H460 cell line (Tahoe Therapeutics)
